Gene list: BRD-K48739735
Species: Homo sapiens
Database: Harmonizome dataset LINCS L1000 CMAP Chemical Perturbation Consensus Signatures
Set type: small molecule perturbation
Association: gene-small molecule associations by differential expression of gene following small molecule perturbation
Measurement: gene expression by L1000 assay

Increased expression (189):
ADGRL1, IGF2BP2, C22orf46P, ASTN1, SEZ6L, TMEM147-AS1, RASSF2, NCOR1, SYNPO, TCP10L3, KCTD3, PXDN, ITGB1, PHACTR2, RIN3, SLC9A2, DDX17, ACTMAP, PLXNB2, C1RL, GDF3, TTC19, ECE1, STEAP1B, F12,
ALPL, CTDNEP1, CDC7, FGF4, GLOD4, IGFBP4, CC2D1A, APOBR, GEMIN4, SCAMP4, COL9A2, HAS2, DLG5, ZNF573, MAP1B, RGS11, F8, USP10, LAMB2, YLPM1, UTF1, NR5A2, TLN1, ZNF146, SBSPON,
CDON, NPRL3, CACNG2, CHAF1A, NACC2, MAGEC3, PIWIL2, ARL4C, NFATC1, CDC42SE1, PTPRZ1, HNRNPU, ACTN4, KCNK3, TUG1, FAM234B, DTNA, APP, SORCS3, EMILIN2, ZZEF1, SFPQ, GAS2L1, FZD2, SLC29A1,
HOXB8, MED15, MAT2A, BRD4, CBLIF, MMP15, CBX5, IQSEC2, STEAP3, PTPRJ, BCKDK, A4GNT, DAGLA, OSBP2, MCM3AP-AS1, CAV2, GGT1, CACNA2D1, LOXL2, MTCL1, NCOR2, EN1, P2RX6, TFEB, HLCS,
ITGA5, DENND5B, CST5, HS3ST3B1, IGFBP6, WNT2B, FKBP8, C6orf15, MYO10, SUPT16H, LOC202181, SPECC1L, DENND2A, GABRR1, TCF20, SPI1, HNRNPA2B1, GBA1LP, SEMA6A, ASTN2, EXT1, LIN28A, TPM4, ENAH, KIF16B,
GRIK1, GOSR1, DGCR8, PLEKHB1, PIGR, ZYX, KLHDC8A, MED22, FCN2, NREP, ADAMTSL2, ANGPT2, PTPN9, SEMA6B, MGAM, CYP2U1, SLCO1B3, PAFAH1B1, DOCK3, CST2, GAST, HNRNPH1, ATP13A1, GRID2, LARP4B,
RAD50, DEPDC5, SLITRK3, SREBF1, OTUD7B, TNRC6B, NRXN2, CHST11, CNNM1, CDH2, TIMP4, NANOG, CDC42EP1, CAMSAP2, DPPA4, NOTCH3, KRI1, SPTLC3, ZEB1, NLGN1, USP27X, EHD2, INSRR, UCK2, PVR,
NFIC, GREM2, AQR, GRIK3, P3H2, TACR1, PKN1, LY6G5C, MGST2, KCNE2, LPP, UPK2, RGR, INHBB

Decreased expression (181):
CBR1, HSP90B2P, ITGB5, STK25, RAE1, COPS8, STX1A, NDUFA10, NDUFA3, ZFP36L2, CCL20, COMMD9, ELOB, TMEM242, MRPL44, HSD17B12, OSER1, ARHGEF5, NDUFB8, ATP5MG, RTF2, PPP1R7, BLCAP, ATP5MC1, DCUN1D2,
PELO, TPM3, EIF4E2, POLR2G, SNRPD2, SP110, C2CD2L, SFRP4, GOLGA7, ATP5MF, IFT25, EI24, HINFP, CLEC2B, POLE3, NUP62, TALDO1, GTF3C3, CRLF1, ASPN, MFF, PDLIM3, FKBP1B, RAB2A, CCNG2,
SCML2, ZNHIT1, ERG28, TMEM11, PHB1, RAMP1, SAMD9, DDN, CAMLG, CDK7, RAD9A, PRDX4, SS18L2, ZNF124, ANKRD46, PASK, UBE2V1, CEL, FMR1, BAG4, PRKCZ, TFAP2A, NDUFA1, PDE4DIP, FLT4,
CDC6, RCN2, COX5B, LAMP5, POLR2L, ATG4B, THAP3, UQCRQ, CRTAM, MYOZ2, TSG101, RFK, ANAPC5, ASAH1, TM2D1, FASTKD2, RPP30, ZNF267, RPL29, RBM48, CLDN10, TRAPPC4, CHCHD7, ORC4, CT55,
CTAGE9, MTFR1, TMEM9B, NHS, RAB40B, TMEM140, STXBP6, CHMP2A, GSTM3, ICAM3, BACH2, NDUFB3, IP6K2, ZNF277, EZH2, RIPK2, NSG2, MYF6, PEX11B, HSF2, RPL15, RLIG1, PNP, SLC9A6, C8orf44,
EXOC7, TXNIP, DDIT4, ATP6V1H, HIKESHI, ZNHIT3, VCPIP1, LPAR3, RIMBP2, WNT2, NDUFS3, ARPP21, ATP6V1B2, ZNF468, PSMD13, ABI1, MED6, COMP, ETS2, LANCL1, KIF3A, MMD, LTA4H, DTYMK, PPID,
DNAJC6, MAX, SMG8, PRR5L, PTS, GMFG, BUD31, MTERF1, RNF185, COPS5, ASNSD1, SNIP1, PLEKHF2, ST6GALNAC5, PHOX2B, EED, C1orf174, HEXIM1, RFC1, MYL3, PSME1, ESRP2, HHIPL2, TRAPPC6A, UQCRH,
DBR1, AOC1, MXRA7, LY86, WDR47, GCH1
